Oxaprozin-1500 mg/kg in CMC-Rat-Kidney-1d
Rattus norvegicus, Enrichr library DrugMatrix

Set type: genes differentially expressed in rat or human cells and tissues after a compound
Resource: https://ntp.niehs.nih.gov/drugmatrix/

Up-regulated or higher (291):
Abcb6, Acaa1b, Acaa2, Acadl, Acadm, Acadvl, Acox1, Acsl1, Acsl3, Acsl4, Actl6a, Adh1c, Adtrp, Afg3l2, Agxt2, Akr7a3, Alas2, Aldh3a2, Ammecr1l, Ankmy2, Anxa1, Ap2m1, Apoe, Arf5, Arl2bp,
Atad3a, Atp5f1d, Atp5mc2, Atp6ap2, Atp6v1a, Atp6v1c2, Atp6v1f, Atp6v1h, Baz1b, Bola1, Brox, Btf3, C18h18orf32, C1h11orf58, C1qbp, C5h1orf210, Ccdc126, Ccl6, Cd63, Cdc50a, Cdk1, Cggbp1, Cisd3, Clk4, Cln6,
Clns1a, Cnn3, Cnot7, Cog2, Col4a5, Comt, Cope, Cops4, Cops6, Coq3, Cotl1, Cox14, Cpt1a, Cpt2, Crb3, Cstb, Ctsd, Ctsl, Dab2ip, Dao, Decr1, Dlat, Dlc1, Dnajc15, Dnpep,
Dpp7, Dus1l, Dusp11, Ehhadh, Eif2b4, Eif2s1, Eif3g, Eif4a1, Eif5, Emc10, Emc3, Enpep, Ephx2, Etnk1, Exosc4, Ezr, Fam76a, Fbxw5, Fcgrt, Fgf9, Fmc1, Fth1, Furin, Fxyd2, G0s2,
G3bp2, Gadd45a, Gadd45gip1, Gdi2, Glmp, Gnb1, Gpx2, Gpx3, Grpel1, Gstp1, Gstt3, Hadh, Hadhb, Herpud1, Higd2a, Hprt1, Hspa8, Id1, Idh3g, Inmt, Ipo7, Itm2c, Itpa, Jade1, Kansl2,
Kcna2, Kgd4, Khk, Klk1b3, Lamtor1, Lamtor2, Laptm4b, Ldha, Ldhal1, LOC364802, LOC685548, Lrpap1, Lrpprc, Lsm5, Ltap1, Mdh2, Mfn2, Mgat1, Mif, Mrpl15, Mrpl16, Mrpl17, Mrps24, Mtarc1, Mtmr6,
Napa, Nat8f3, Ndufa10l1, Ndufa5, Ndufb11, Ndufb8, Nedd4, Nfe2l2, Nipsnap1, Nme1, Nop53, Nr1h4, Paxx, Pcbp4, Pck1, Pebp1, Pef1, Per1, Pex11a, Pgcka1, Phb2, Pitpnb, Plcg1, Pmpca, Pnpla2,
Pnpt1, Polr2g, Polr2i, Ppp1r1a, Ppp2ca, Prdx1, Prdx2, Prodh2, Prps1, Prpsap2, Prss8, Psma1, Psma2, Psma5, Psma6, Psmb3, Psmb7, Psmc2, Psmd4, Psme1, Ptcd3, Puf60, Pxmp4, Pyroxd2, Rab11a,
Rack1, Rbis, Rbp1, Retsat, RGD1563521, RGD1565157, Rin2, Rnasek, Rnf10, Rnf128, Rnls, Rpl10, Rpl10a, Rpl12, Rpl23, Rpl39, Rpl6, Rps10, Rps11, Rps15, Rps17, Rps19, Rps20, Rps6, Rrp7a,
S100a16, Sar1b, Sc5d, Scn1b, Scnm1, Sctr, Sec23b, Sertad1, Skic8, Slc22a1, Slc25a10, Slc25a4, Slc27a2, Slc38a2, Slc6a18, Smim7, Snx5, Sod2, Srsf11, Ssr2, St3gal6, Stt3b, Sub1, Suclg1, Taf4,
Tagln2, Tarbp2, Tcp1, Tgm2, Timm13, Timm23, Tmed7, Tmem147, Tmem223, Tmem252, Tmem50a, Tmem51, Tmem82, Tns1, Tpt1, Trappc1, Trappc2, Trappc2l, Trappc5, Tuba1b, Tubb4b, Uap1l1, Ube2b, Ubl3, Ugdh,
UGT1A6, Unc50, Uqcc2, Urod, Use1, Vnn1, Vps25, Vps29, Wbp2, Wdr12, Wtap, Xpo1, Yrdc, Ythdf1, Ythdf3, Zdhhc16

Down-regulated or lower (309):
Fahd2a, Ran, Gabarap, Tsc22d1, PTHR1, Pcbp1, Esd, Krt7, Nptn, Apcs, Stmn1, C10h5orf15, Pkig, Gk, Arf4, Mpst, Rps8, Zfp638, Eef2, Iah1, Ces1c, Ninj1, Ndufb10, Pex1, Pdzk1ip1,
Rpl35a, Pabir1, Glod5, Popdc2, Baat, Cisd1, Cltrn, Igfbp3, Acta2, Ctsh, Zc3h15-ps3, Chpt1, Nit1, Etf1, Coa5, Ddx27, Nupr1, Rnf130, Hoga1, Ppp2cb, Tagln, Gucy1b2, Atp5po, Wbp1l, Cdkn1c,
Dpp4, Ren, Atp5mc3, Abhd14b, Atp6v0e2, Gamt, Pts, Hao2, Spp1, RGD1564906, Amacr, Cltc, Sparc, Tmlhe, Spag9, Fbln5, Adhfe1, Pnrc1, Sert1, Atp5f1a, Ncbp1, Col4a1, Chst10, Selenop, Pacc1,
Defb1, Slc3a1, Psat1, Dgkg, LOC690109, Smpd1, Slc39a8, Proc, Gatm, Clpx, Mcrip2, Ak3, Pdia3, Rdh16, Cpq, Bach1, Grhpr, Sdhb, Tacr1, Psmb4, Psph, Pgam1, Amfr, Abhd17c, Ctbp1,
Mpc1, Atp5f1c, Txn1, Eci3, Ybx1, Plpp3, Ldhb, Ggh, Txndc15, Galm, Psenen, Pecr, Crtap, Nudt4, Mrps25, Bbs2, Slc22a12, Eef1b2, Eef1g, Dennd4c, Sypl1, Cx3cl1, LOC100910973, Mrpl18, Kiaa1191,
Ak4, Pklr, Nop10, Rpsa, Anxa5, Mrpl11, Serping1, Calb1, Ndufb7, Kdelr1, Rmnd5a, Cycs, Isyna1, Micos10, H2az2, Echs1, Egf, Spcs3, Ddc, Acy1, Creg1, Slc7a12, Slc22a2, Abcb10, Lamb1,
Rab29, Ahcy, Col6a1, Ogt, Slc25a3, Aadat, Swi5, Mgst1, Gsta3, Rfk, Ptgds, Gclm, Casr, Fbp1, Banf1, Ptpn11, Aldh6a1, Cox19, Hnrnpf, Arhgdib, Cryz, Slc12a7, Bkgd, Pgrmc1, Wsb2,
Spon1, Anpep, Espn, LOC103690178, Dhtkd1, Mag, Plaat3, Hibadh, Nlgn2, Cyb5a, Myh9, RGD1565889, Prph, Cxcl16, Clta, Slco1a1, Rpl29, Umod, Acss2, Fmo1, Ethe1, Ndufa3, Nlrp6, Fam120a, Cox7b,
Chd3, Ndufb5, Pxmp2, Hmgb1, Bckdhb, Ppfia4, Osgin1, Itgb1, Pah, Cyp2e1, Fmo3, Cxxc5, Rida, Mtx2, Ndfip1, Irf2bpl, Atp5mf, Ltbp4, Prkar2a, Mrpl27, Lactb2, Bckdk, Tff3, Pccb, Bmal1,
Stard7, Sdhd, Ibsp, Afg1l, Sorbs1, Hsbp1, Uqcrh, Ehd1, Lyz2, Dio1, Lypla1, Dstn, Kctd6, Tmem183a, Rbbp7, Spp2, Adora3, Slc4a4, Kank1, Hmga2, Ccni, Cryab, Kmt2b, Ndufs6, Ewsr1,
Akr1a1, Chchd3, Ip6k1, Lamp1, Selenof, Fahd1, Glul, Brk1, Dcxr, Cd74, Csrp1, Slc16a1, LOC302085, Mgat4b, Camk2n1, Calml4, Cmbl, Sult1c2a, Sdf2l1, Med24, Ndufv2, Plau, Samm50, Zfp36l1, Son,
Eif4g2, Tomm20, Kifc1, Galnt11, Macroh2a1, G6pc1, Psme4, Cxcl12, Cela1, S100a4, Pold4, Aspa, Faap24, H1f0, Igfbp5, Lrp2, Id2, Ppfibp1, Tpm2, Pth2r, Cmtr1, Nrep, Park7, Rarres2, Nme2,
Ndrg1, Upb1, Mgat3, Fh, Akr1b1, Flna, Col6a3, Mtss1, Cdo1
